Set: PSMD9
Species: Homo sapiens
Database: Harmonizome dataset CM4AI KOLF21J CRISPRi Gene Perturbation Atlas
Description: proteasome (prosome, macropain) 26S subunit, non-ATPase, 9. The 26S proteasome is a multicatalytic proteinase complex with a highly ordered structure composed of 2 complexes, a 20S core and a 19S regulator. The 20S core is composed of 4 rings of 28 non-identical subunits; 2 rings are composed of 7 alpha subunits and 2 rings are composed of 7 beta subunits. The 19S regulator is composed of a base, which contains 6 ATPase subunits and 2 non-ATPase subunits, and a lid, which contains up to 10 non-ATPase subunits. Proteasomes are distributed throughout eukaryotic cells at a high concentration and cleave peptides in an ATP/ubiquitin-dependent process in a non-lysosomal pathway. An essential function of a modified proteasome, the immunoproteasome, is the processing of class I MHC peptides. This gene encodes a non-ATPase subunit of the 19S regulator. Three transcript variants encoding two different isoforms have been found for this gene. [provided by RefSeq, May 2012] (NCBI Entrez Gene Database, 5715)
Set type: gene perturbation
Association: gene-gene perturbation associations by differential expression of gene A following perturbation of gene B
Measurement: gene expression by RNA-seq

Increased expression (216):
ITGAL, NCBP2L, NPSR1, GATA1, HORMAD2, CCDC183, SYNE3, PRG4, FAM228A, WEE2, ODAPH, CFB, MAMLD1, TBC1D26, SMIM31, NR4A3, TMEM86B, GARIN6, FNDC1, TNNI1, RASSF10, TMEM151A, NDST4, P2RY2, NRN1,
CD274, SELPLG, PDE6A, SLC6A4, AKR7L, ROBO4, TMEM72, FRMD1, SPINK13, TREML2, LBX2, DIO3, TMC2, THSD1, CYP27B1, ITIH3, ZBTB33, DLX4, RLN3, PDE7B, MFAP5, CHRNB4, ARSF, GFI1, TRPV5,
TDRD6, CRH, SPAG6, ATP13A4, FAM90A24, ST6GALNAC1, DPY19L2, JADE3, CEACAM8, MYZAP, IQCF1, ACSL5, ASB5, PLG, SLURP2, SPATA31H1, CIBAR2, H2AC1, H1-8, CABCOCO1, TBXT, MATCAP2, CPHXL2, HSPA9, XKR3,
SPATA25, TLR6, TACSTD2, SCRT2, MSX1, IDO2, ANXA13, ITK, KLHL30, BHLHA9, MYH13, SELL, UGT2B7, KAT6A, ABCA8, MS4A5, LTF, IL16, LRRC71, NKX2-4, GSDMA, GOLGA6C, CXCR2, HHLA2, AQP6,
CEBPE, DYDC1, KCNA6, EREG, RSAD2, FNDC8, EBF2, BCL2L15, PHOSPHO1, ZP2, TOPAZ1, IHH, HAVCR1, SERINC4, SPINK9, SLC17A3, C10orf105, PPP1R27, MEIS1, TG, IL9R, PTPN22, PTPN20, ZC3H11D, HK3,
KLK12, WNT7B, PCDHGA2, CGB1, NPBWR1, AKNAD1, KRTAP21-2, CLCA1, SOST, RNASE6, VPREB3, FAM9B, TMEM176A, NUTM2A, CACNG3, TGM7, NUTM2F, PADI1, FGF6, LHX6, TLDC2, PSORS1C1, SLC10A6, GRAPL, POTEJ,
PSD2, SHOX, SMPD3, KLHDC8A, KCTD11, CHEK1, SLMAP, ABCC3, AGA-DT, ABHD15, SF3A1, STIMATE, HAPSTR1, TMEM67, ARCN1, FASTKD1, TAF3, ALDH2, KCNIP1, MRC2, CRBN, UBR3, GSDMD, GNS, TSLIG3B,
RAE1, MIS18BP1, PAH, PHRF1, GNG4, RHOC, ERVW-1, DNAH12, CX3CL1, IL2RA, DEFB131B, IL5RA, NMNAT2, GLB1, ALDOC, BBIP1, GNPAT, MPC1, HTR2B, MAP4K1, SLCO6A1, FBXL5, GRPEL1, SLCO3A1, DCAF7,
RAB35, LSM2, PLAGL2, CEP44, DICER1, PTPN12, TSPYL4, ABHD6, FAM53B, GPRIN1, NR2C1, ERN1, QTRT1, SMARCAL1, PREX2, STARD13

Decreased expression (82):
- EFHB (EF-hand domain family member B)
- INHBA (inhibin subunit beta A)
- TUBB8 (tubulin beta 8 class VIII)
- ELOVL2 (ELOVL fatty acid elongase 2)
- TRPA1 (transient receptor potential cation channel subfamily A member 1)
- TMEM215 (transmembrane protein 215)
- FRMPD1 (FERM and PDZ domain containing 1)
- SLC6A1 (solute carrier family 6 member 1)
- FLI1 (Fli-1 proto-oncogene, ETS transcription factor)
- PXT1 (peroxisomal testis enriched protein 1)
- DRICH1 (aspartate rich 1)
- KCNJ4 (potassium inwardly rectifying channel subfamily J member 4)
- TP53INP2 (tumor protein p53 inducible nuclear protein 2)
- GABRA4 (gamma-aminobutyric acid type A receptor subunit alpha4)
- MEI1 (meiotic double-stranded break formation protein 1)
- DPPA3 (developmental pluripotency associated 3)
- SH3RF3 (SH3 domain containing ring finger 3)
- CA9 (carbonic anhydrase 9)
- SIX6 (SIX homeobox 6)
- CHRFAM7A (CHRNA7 (exons 5-10) and FAM7A (exons A-E) fusion)
- SBK2 (SH3 domain binding kinase family member 2)
- ST6GALNAC2 (ST6 N-acetylgalactosaminide alpha-2,6-sialyltransferase 2)
- ADGRG3 (adhesion G protein-coupled receptor G3)
- MAGIX (MAGI family member, X-linked)
- PLCD4 (phospholipase C delta 4)
- HSD11B1 (hydroxysteroid 11-beta dehydrogenase 1)
- TXNRD1 (thioredoxin reductase 1)
- DNAAF19 (dynein axonemal assembly factor 19)
- SPCS3 (signal peptidase complex subunit 3)
- PROK2 (prokineticin 2)
- SMIM22 (small integral membrane protein 22)
- MRPS24 (mitochondrial ribosomal protein S24)
- PCDHB13 (protocadherin beta 13)
- NPFFR1 (neuropeptide FF receptor 1)
- DIABLO (diablo IAP-binding mitochondrial protein)
- PSMD9 (proteasome 26S subunit, non-ATPase 9)
- GRIK4 (glutamate ionotropic receptor kainate type subunit 4)
- NOL3 (nucleolar protein 3)
- BIK (BCL2 interacting killer)
- FBXO9 (F-box protein 9)
- ADAT2 (adenosine deaminase tRNA specific 2)
- TRAPPC8 (trafficking protein particle complex subunit 8)
- BCKDHA (branched chain keto acid dehydrogenase E1 subunit alpha)
- ETAA1 (ETAA1 activator of ATR kinase)
- KPNA7 (karyopherin subunit alpha 7)
- RABEPK (Rab9 effector protein with kelch motifs)
- GPHRA (golgi pH regulator A)
- DGAT2 (diacylglycerol O-acyltransferase 2)
- RBM18 (RNA binding motif protein 18)
- TRAPPC14 (trafficking protein particle complex subunit 14)
- CHST10 (carbohydrate sulfotransferase 10)
- MRPL50 (mitochondrial ribosomal protein L50)
- VSTM5 (V-set and transmembrane domain containing 5)
- BTN1A1 (butyrophilin subfamily 1 member A1)
- FN1 (fibronectin 1)
- USP51 (ubiquitin specific peptidase 51)
- PIP5K1C (phosphatidylinositol-4-phosphate 5-kinase type 1 gamma)
- GYS1 (glycogen synthase 1)
- ANKRD29 (ankyrin repeat domain 29)
- C3orf38 (chromosome 3 open reading frame 38)
- CD70 (CD70 molecule)
- KLHDC4 (kelch domain containing 4)
- MANEAL (mannosidase endo-alpha like)
- MICALL2 (MICAL like 2)
- NTMT2 (N-terminal Xaa-Pro-Lys N-methyltransferase 2)
- P2RX7 (purinergic receptor P2X 7)
- ZNF549 (zinc finger protein 549)
- NUP58 (nucleoporin 58)
- RESF1 (retroelement silencing factor 1)
- IK (IK cytokine)
- ALKBH8 (alkB homolog 8, tRNA methyltransferase)
- LNPEP (leucyl and cystinyl aminopeptidase)
- AK6 (adenylate kinase 6)
- XYLB (xylulokinase)
- EFNA5 (ephrin A5)
- FIBCD1 (fibrinogen C domain containing 1)
- MPLKIP (M-phase specific PLK1 interacting protein)
- KRIT1 (KRIT1 ankyrin repeat containing)
- RSPH9 (radial spoke head component 9)
- SEMA3D (semaphorin 3D)
- SUGCT (succinyl-CoA:glutarate-CoA transferase)
- IFIT1 (interferon induced protein with tetratricopeptide repeats 1)
